Gene set: BRD-K49049886_CGS 15943_A375_24.0_h_10.0_um
Species: Homo sapiens
Database: Harmonizome dataset LINCS L1000 CMAP Signatures of Differentially Expressed Genes for Small Molecules
Set type: small molecule perturbation
Association: gene-small molecule associations by differential expression of gene following small molecule perturbation
Measurement: gene expression by L1000 assay

Increased expression (56):
CACNA2D2 C14orf132 ALDH3A2 IFI6 TBX3 LPXN PAK1 RNF128 TIPARP ACTA1 CXCL12 TRDV3 CHI3L1 NRN1 PRUNE2 MX2 ACKR3 1060P11.3 C1R CEMIP MID1 DDX60 SLC7A11 FEZ1 ANK3
ADIRF SEZ6L2 HMOX1 VEGFC IFI44 CDC50B PRAME TRD OAS2 ADAMTS1 BEX1 WIF1 XYLT1 THBS2 IGFBP3 C1RL IFI44L CADM1 MAST4 NQO1 MME NPTX2 GNLY STC2 ADAM10
RRAS2 TPPP3 AUTS2 HERC6 CEMIP2 JCHAIN

Decreased expression (33):
MBP SCD CD24 CENPU HMGCS1 DTL MARCKS CXCR4 COL4A1 TUBB2A S100A2 ITGB1BP1 KCTD12 CKB EFHD1 SPARCL1 IGFBP1 HPRT1 NUSAP1 CLDN3 CDKN1B KRT18 PARP2 GINS2 COL4A2
JAG1 BNIP3 PRPF4 CDC25A RRM2 GINS1 ALDOC EPB41L3
